Organism: Homo sapiens
Source: CM4AI KOLF21J CRISPRi Gene Perturbation Atlas, Harmonizome

Up-regulated genes (250):
SYTL5, HES2, ZNF221, PIWIL3, TAS2R1, ITGA10, BTLA, GIMAP8, GPR88, POU2F3, CLUL1, AKAP5, B3GNT4, MAP3K7, FRG2C, PLA2G4E, PLA2G2A, NWD1, CERKL, TMEM181, IL2RB, NOTCH2NLA, ANAPC2, GCNT3, RAB9B,
TMPPE, TIMM10, BIN2, INO80B, NGB, LRRC3, SERPINA10, SYCE3, APOL3, FBXO40, AHSG, CFAP47, FOXI2, NANOGNB, THEM5, MORC1, MYH6, PHF20L1, PKMYT1, ZC3H11C, FOXJ1, CRYGS, ASAH2, PPM1G, PABPC4L,
ITK, ARC, CIITA, TEX46, DRC3, WFDC13, HIC1, CFAP54, PTP4A1, PRSS33, LRRC23, SLC5A3, CFAP74, MMD2, PBX4, GOLGA8K, GSG1, CABP4, CDHR4, CDH18, MPIG6B, OVOL1, CA7, ZNF626, PYGO1,
IHH, HPR, AIPL1, TSHZ1, LOC124903233, IL1B, SLITRK1, MUCL3, LINC02798, PCSK1, ATOH7, RAD54B, MS4A12, LPIN3, PTPRC, FSTL3, ITGAX, TBX20, C2CD4D, RNF122, RNF113B, SLC25A41, LCNL1, ATP13A4, IL1R1,
CLCNKA, SLC22A3, SPINK9, FAM237B, GPR37, IGFBP7, OVCH1, ANKHD1, NPR2, DUOXA1, ABCC12, ATF6, B3GNT8, FPGT, CYLD, DYDC1, FGL2, C8orf74, LRRC38, AKR1B15, ZNF540, SIRPB1, MT3, ARMC12, CD163,
NLRP9, SLC22A24, FIG4, SHBG, NWD2, ORAI2, PCDHGA4, ACSL5, TBC1D3L, PRB4, SAMD12, ZBED6, AMDHD1, MFAP5, CARMIL3, KISS1, NOTCH2NLB, CLDN24, TMEM33, UPB1, CALHM5, TNNI1, SAMD9, RHOXF2B, CLK4,
NLRP14, ACAD8, ASB12, PRR35, ADCY4, THOC7, GPR34, KNG1, SLC35D3, NR5A1, SLC9A3, KIF12, SLC39A5, ZFP92, CLRN2, NAP1L5, CFAP276, PTK2, CDC14C, ENTHD1, IGBP1, TRIM77, TTC24, RAB25, SLC26A9,
MTSS2, KLK12, CDK3, POU3F2, IQCK, LAPTM5, GARIN5B, CDCP2, WEE2, PEX1, TMPRSS5, FADS6, POLD2, CBY3, BDKRB2, HTR6, CDKN2B, ITIH2, MC5R, DPEP2, YIPF7, MZB1, TAS1R1, FNDC1, HK3,
DCN, BLTP3A, SLC31A2, KRT86, DLX4, UTS2, SPINT4, EPPIN, EQTN, IFITM5, CCNA1, LILRB3, RPA4, SPATA20, UBE2E2, LOC124902694, SYTL3, NPAS4, ABCG8, HTR1A, AXDND1, C2orf78, TSGA13, DRD2, C10orf67,
SELENON, LY6H, PCDHA7, CORT, TBC1D2B, EDN2, SLC16A11, INSYN1, GHRH, CNTN5, ABI3, TBC1D28, PRLR, HHATL, ANGPTL5, GOLGA6D, BFSP2, MACO1, TEX10, CALHM3, KCTD21, VWF, HLA-DPA1, TMED6, ASIC4

Silenced gene: MAP7D3
